Organism: Homo sapiens
Source: CM4AI KOLF21J CRISPRi Gene Perturbation Atlas, Harmonizome

Up-regulated genes (214):
CD3D, PHYHIPL, FAM90A11, MIOS, PIK3C3, RB1CC1, TSC1, TRERF1, VEGFD, PRSS57, APOL6, OR13A1, TXLNB, CD6, RND1, APOBEC3G, CCDC190, KLHL1, MKX, BFSP2, SLCO2B1, PRPF6, EBF2, KLHL4, ZC2HC1B,
ZNF396, PBOV1, HTRA4, POTEJ, PSD4, DLX4, CRYGN, REEP1, BAHCC1, DYDC1, DDX19A, SH3TC2, CHRNA9, CIB4, GLYATL1B, ARSA, FAM167B, TBK1, FAM222A, BMP2, NCF1, GBP4, CIMAP1C, CBFA2T3, CTAGE15,
PLCG2, MOSPD3, SBSN, NTSR2, FOXS1, TEX12, P2RX2, DUSP8, RANBP2, NRDC, XAF1, FABP9, NR1H4, CA3, FSCN2, SHISA7, TAS2R50, ABCC2, FAM240A, CPB2, IL21, IL12RB1, ADGRG1, BOD1L2, DPCD,
SLC17A1, APOL1, OTUD1, DQX1, VCX3B, BTNL9, FUT5, DBP, WTIP, HSPA5, TGM7, IRF5, C1orf87, STX5, RGS13, PSMA8, PHOX2A, ABCC3, OVOL3, PDCL2, RTL8A, TCEAL7, LYVE1, ARHGAP36, NIBAN1,
RTKN2, ATP13A4, PRG2, H3-7, PDPR, PLPP4, MRPL33, CHRNA10, SERPINA11, GTF2A1L, CXCR5, PANO1, MTTP, CSN1S1, ZRANB3, SELP, PCDHAC2, OR52K2, TRADD, MIER1, PLVAP, LOX, SELPLG, MDFIC2, OR1C1,
LAMP3, FAM161B, TBC1D5, CFHR3, NHLRC4, HPGDS, MAP1S, AKR1B15, SOD2, GC, LRRTM1, CDNF, TMEM215, SLC38A8, PTH, TMEM39B, ELMO3, SH3RF2, SPDL1, MEGF10, CCDC159, EDN2, UNC45B, LHB, KRIT1,
EPX, SUN3, CYLC1, CNTN4, POU2AF1, SLFNL1, LRIT3, MC5R, TTLL9, F7, OR4N2, SCAMP5, HSPA6, PCDHGB2, NHLRC1, KCNN4, SRGN, RGS4, LRRC56, SPRR1B, TIGIT, CTRB1, ASAH1, TMEM171, GLRA3,
PTGR3, UQCR11, CFP, CSF1R, SERPINB3, MS4A6E, LGR5, FLRT2, FRG2C, SNTN, LOC124906010, SCARA5, NEK11, OLFM4, SCNN1B, RPN2, TDRD10, ADAD2, SLC39A9, ALG10B, LGI1, ATL1, ZNF556, DPYD, BCOR,
SLC6A12, MBOAT2, CLEC4D, ERN2, TLR4, RGPD3, CDSN, LRRC74B, SIM2, CNTN6, GYPB, AWAT1, NIM1K, PDE4B

Silenced gene: MAP3K10
